Organism: Homo sapiens
Source: Harmonizome dataset Tahoe Therapeutics Tahoe 100M Perturbation Atlas
Set type: drug perturbation
Association: gene-drug perturbation associations by differential expression of gene following drug perturbation
Measurement: gene expression by RNA-seq

Increased expression (100):
- ENO1 (enolase 1)
- UBC (ubiquitin C)
- HSP90B1 (heat shock protein 90 beta family member 1)
- EEF2 (eukaryotic translation elongation factor 2)
- GAPDH (glyceraldehyde-3-phosphate dehydrogenase)
- P4HA1 (prolyl 4-hydroxylase subunit alpha 1)
- RPS27A (ribosomal protein S27a)
- LOC112694756 (uncharaterized LOC112694756)
- PCBP2 (poly(rC) binding protein 2)
- PPP1R15A (protein phosphatase 1 regulatory subunit 15A)
- APLP2 (amyloid beta precursor like protein 2)
- SFPQ (splicing factor proline and glutamine rich)
- TPT1 (tumor protein, translationally-controlled 1)
- HSP90AB1 (heat shock protein 90 alpha family class B member 1)
- DNAJC5 (DnaJ heat shock protein family (Hsp40) member C5)
- RPS3 (ribosomal protein S3)
- GBE1 (1,4-alpha-glucan branching enzyme 1)
- CALR (calreticulin)
- SPTAN1 (spectrin alpha, non-erythrocytic 1)
- MYL6 (myosin light chain 6)
- ARL6IP1 (ARL6 interacting reticulophagy regulator 1)
- NPM1 (nucleophosmin 1)
- P4HB (prolyl 4-hydroxylase subunit beta)
- PDIA4 (protein disulfide isomerase family A member 4)
- CALU (calumenin)
- JUN (Jun proto-oncogene, AP-1 transcription factor subunit)
- SET (SET nuclear proto-oncogene)
- ERO1A (endoplasmic reticulum oxidoreductase 1 alpha)
- GIGYF2 (GRB10 interacting GYF protein 2)
- ASPH (aspartate beta-hydroxylase)
- POLR2A (RNA polymerase II subunit A)
- FTL (ferritin light chain)
- HSPA8 (heat shock protein family A (Hsp70) member 8)
- RERE (arginine-glutamic acid dipeptide repeats)
- KDM3A (lysine demethylase 3A)
- EIF3B (eukaryotic translation initiation factor 3 subunit B)
- RABGEF1 (RAB guanine nucleotide exchange factor 1)
- SPDYA (speedy/RINGO cell cycle regulator family member A)
- SEPTIN9 (septin 9)
- HNRNPDL (heterogeneous nuclear ribonucleoprotein D like)
- HIVEP2 (HIVEP zinc finger 2)
- HTATSF1 (HIV-1 Tat specific factor 1)
- RPL37A (ribosomal protein L37a)
- SUPT5H (SPT5 homolog, DSIF elongation factor subunit)
- HNRNPA1 (heterogeneous nuclear ribonucleoprotein A1)
- ARRDC3 (arrestin domain containing 3)
- HLA-E (major histocompatibility complex, class I, E)
- TMF1 (TATA element modulatory factor 1)
- RPS8 (ribosomal protein S8)
- MAP2K1 (mitogen-activated protein kinase kinase 1)
- NRDC (nardilysin convertase)
- CERS2 (ceramide synthase 2)
- PUS7 (pseudouridine synthase 7)
- ATF3 (activating transcription factor 3)
- ESF1 (ESF1 nucleolar pre-rRNA processing protein)
- RPS12 (ribosomal protein S12)
- CALM1 (calmodulin 1)
- PURA (purine rich element binding protein A)
- SERBP1 (SERPINE1 mRNA binding protein 1)
- EEF1G (eukaryotic translation elongation factor 1 gamma)
- HYOU1 (hypoxia up-regulated 1)
- RPL15 (ribosomal protein L15)
- ATXN1 (ataxin 1)
- SEC62 (SEC62 preprotein translocation factor)
- HNRNPM (heterogeneous nuclear ribonucleoprotein M)
- RLF (RLF zinc finger)
- CANX (calnexin)
- PLEKHA4 (pleckstrin homology domain containing A4)
- HNRNPH3 (heterogeneous nuclear ribonucleoprotein H3)
- SSRP1 (structure specific recognition protein 1)
- DNAJA1 (DnaJ heat shock protein family (Hsp40) member A1)
- PRKRIP1 (PRKR interacting protein 1)
- IFIT2 (interferon induced protein with tetratricopeptide repeats 2)
- FOXP1 (forkhead box P1)
- POTEF (POTE ankyrin domain family member F)
- JAK1 (Janus kinase 1)
- HSPA1B (heat shock protein family A (Hsp70) member 1B)
- WWP1 (WW domain containing E3 ubiquitin protein ligase 1)
- GPRC5A (G protein-coupled receptor class C group 5 member A)
- SLC16A1 (solute carrier family 16 member 1)
- ACADVL (acyl-CoA dehydrogenase very long chain)
- EFL1 (elongation factor like GTPase 1)
- NEBL (nebulette)
- CTNND1 (catenin delta 1)
- EIF4A2 (eukaryotic translation initiation factor 4A2)
- FN1 (fibronectin 1)
- AMOTL2 (angiomotin like 2)
- HERPUD1 (homocysteine inducible ER protein with ubiquitin like domain 1)
- INSIG2 (insulin induced gene 2)
- KIAA1217 (KIAA1217)
- DDIT4 (DNA damage inducible transcript 4)
- PABPN1 (poly(A) binding protein nuclear 1)
- CEP250 (centrosomal protein 250)
- ICAM1 (intercellular adhesion molecule 1)
- CFAP96 (cilia and flagella associated protein 96)
- PRKAR1A (protein kinase cAMP-dependent type I regulatory subunit alpha)
- DHRSX (dehydrogenase/reductase X-linked)
- C11orf58 (chromosome 11 open reading frame 58)
- AREG (amphiregulin)
- DDB1 (damage specific DNA binding protein 1)

Decreased expression (100):
- FAT1 (FAT atypical cadherin 1)
- PTMA (prothymosin alpha)
- MKI67 (marker of proliferation Ki-67)
- NFAT5 (nuclear factor of activated T cells 5)
- ERRFI1 (ERBB receptor feedback inhibitor 1)
- SERINC5 (serine incorporator 5)
- DLG1 (discs large MAGUK scaffold protein 1)
- YWHAZ (tyrosine 3-monooxygenase/tryptophan 5-monooxygenase activation protein zeta)
- RAD51B (RAD51 paralog B)
- HNRNPA2B1 (heterogeneous nuclear ribonucleoprotein A2/B1)
- APBB2 (amyloid beta precursor protein binding family B member 2)
- DIAPH3 (diaphanous related formin 3)
- KRT18 (keratin 18)
- TPM4 (tropomyosin 4)
- MSI2 (musashi RNA binding protein 2)
- PATJ (PATJ crumbs cell polarity complex component)
- TENM3 (teneurin transmembrane protein 3)
- DCBLD2 (discoidin, CUB and LCCL domain containing 2)
- TOP2A (DNA topoisomerase II alpha)
- VCL (vinculin)
- CLTC (clathrin heavy chain)
- JMJD1C (jumonji domain containing 1C)
- SLC38A2 (solute carrier family 38 member 2)
- MAGI3 (membrane associated guanylate kinase, WW and PDZ domain containing 3)
- S100A9 (S100 calcium binding protein A9)
- VTI1A (vesicle transport through interaction with t-SNAREs 1A)
- BIRC6 (baculoviral IAP repeat containing 6)
- EZR (ezrin)
- FHIT (fragile histidine triad diadenosine triphosphatase)
- SETD5 (SET domain containing 5)
- EGR1 (early growth response 1)
- NF1 (neurofibromin 1)
- MGAT5 (alpha-1,6-mannosylglycoprotein 6-beta-N-acetylglucosaminyltransferase)
- HSPD1 (heat shock protein family D (Hsp60) member 1)
- ARHGAP5 (Rho GTPase activating protein 5)
- MACF1 (microtubule actin crosslinking factor 1)
- RPL35A (ribosomal protein L35a)
- SBF2 (SET binding factor 2)
- KRT8 (keratin 8)
- SHROOM3 (shroom family member 3)
- FRMD5 (FERM domain containing 5)
- LMO7 (LIM domain 7)
- TUBB (tubulin beta class I)
- PRELID2 (PRELI domain containing 2)
- CENPF (centromere protein F)
- KPNB1 (karyopherin subunit beta 1)
- PRKDC (protein kinase, DNA-activated, catalytic subunit)
- MED13L (mediator complex subunit 13L)
- TBC1D4 (TBC1 domain family member 4)
- TCF12 (transcription factor 12)
- MBD5 (methyl-CpG binding domain protein 5)
- TBC1D5 (TBC1 domain family member 5)
- ITPRID2 (ITPR interacting domain containing 2)
- ASH1L (ASH1 like histone lysine methyltransferase)
- CSDE1 (cold shock domain containing E1)
- HNRNPD (heterogeneous nuclear ribonucleoprotein D)
- MLLT10 (MLLT10 histone lysine methyltransferase DOT1L cofactor)
- NUCKS1 (nuclear casein kinase and cyclin dependent kinase substrate 1)
- BCL2L1 (BCL2 like 1)
- NCOR1 (nuclear receptor corepressor 1)
- CTBP2 (C-terminal binding protein 2)
- RRBP1 (ribosome binding protein 1)
- TEAD1 (TEA domain transcription factor 1)
- RBM39 (RNA binding motif protein 39)
- CCND1 (cyclin D1)
- ADGRG6 (adhesion G protein-coupled receptor G6)
- DDX17 (DEAD-box helicase 17)
- ANKRD17 (ankyrin repeat domain 17)
- LLGL2 (LLGL scribble cell polarity complex component 2)
- PTBP3 (polypyrimidine tract binding protein 3)
- GNAS (GNAS complex locus)
- CD2AP (CD2 associated protein)
- ANKRD11 (ankyrin repeat domain 11)
- PRRC2B (proline rich coiled-coil 2B)
- EGFR (epidermal growth factor receptor)
- SCAPER (S-phase cyclin A associated protein in the ER)
- NSD3 (nuclear receptor binding SET domain protein 3)
- HNRNPU (heterogeneous nuclear ribonucleoprotein U)
- ASPM (assembly factor for spindle microtubules)
- LARP4B (La ribonucleoprotein 4B)
- PKP2 (plakophilin 2)
- NIPBL (NIPBL cohesin loading factor)
- EIF4G3 (eukaryotic translation initiation factor 4 gamma 3)
- MAP4 (microtubule associated protein 4)
- TAS2R14 (taste 2 receptor member 14)
- DSPP (dentin sialophosphoprotein)
- ROCK1 (Rho associated coiled-coil containing protein kinase 1)
- HMGA2 (high mobility group AT-hook 2)
- PHLDA1 (pleckstrin homology like domain family A member 1)
- KLF6 (KLF transcription factor 6)
- VMP1 (vacuole membrane protein 1)
- PCM1 (pericentriolar material 1)
- LRPPRC (leucine rich pentatricopeptide repeat containing)
- WASF2 (WASP family member 2)
- DSG2 (desmoglein 2)
- ZFHX3 (zinc finger homeobox 3)
- GNB1 (G protein subunit beta 1)
- WWOX (WW domain containing oxidoreductase)
- SCD (stearoyl-CoA desaturase)
- PRAG1 (PEAK1 related, kinase-activating pseudokinase 1)

Gene set: Ropivacaine (hydrochloride monohydrate)_HCT15
Ropivacaine (hydrochloride monohydrate) perturbation in HCT15 cell line (Tahoe Therapeutics)
